GSE60217 1 V 8 INOSINE HUMAN
Homo sapiens, Enrichr library RummaGEO DrugPerturbations 2025

Study: GSE60217
Set type: genes differentially expressed after treatment with a drug or compound
Resource: https://rummageo.com/

Up-regulated or higher (1077):
SMTN HRNR PREX2 SNCG CFAP54 PAFAH1B2 SOX7 SEMA3F PHYHIP THSD4 RARB SRPX PGAM4 IRF6 SLC2A10 TCN2 TGFB2 EPB41L2 MB21D2 FN1 CDCA8 RELL1 SHB TBX1 TEAD2
GABRE FRMD6 CLDN12 ARFGEF3 SEPTIN8 TUBB3 TCIM TMEM98 CD93 FARP1 ENAH OAT NCKAP5 EFEMP2 RASIP1 MYG1 GFPT1 CASP7 TMEM54 LRRC42 MCC SPSB1 ENO1 LMCD1 HMGB3
PDCD1LG2 EVA1A TMEM217 ERG NREP ANO2 YWHAE ALDH18A1 PDIA4 KIF3B SEC23A POPDC3 DDB1 CLDN11 DZIP1 NTN4 CDYL2 INHBA ADAM23 PTPRK PLPP3 HMGA1 FZD6 TMEM132A TNS2
USP22 PDE1C SPRY2 MRPL15 COL4A6 IGF2BP2 NXN CCN2 GJA1 STMN1 ARHGAP23 ADAMTS18 MYO1E CARD10 MYCT1 NDN MDFI KLHL13 MBNL2 TOP2A ITFG1 LTBP3 TSPAN11 MAP4K4 LAMA4
ROBO1 COL5A1 CDH13 SLC7A1 ARHGEF37 DUSP14 PON2 TOR1AIP2 CCM2L PLSCR4 ANGPTL2 GOLIM4 CAPRIN1 LOC102724023 UGGT1 PYCR1 H2AC12 COL4A1 ASPH PGF BNIP3 ACSL3 P4HA1 PPFIBP1 MECOM
CTNNA1 TGFB1I1 PALM PHETA2 H1-2 SDC1 CDH11 SMARCA1 AREG FOXL1 TEAD4 FKBP9 DYNC1I2 RAB23 ADGRF5 ARHGEF15 SPTBN2 BNC1 SLTM LNX1 LUZP1 ITGAV AMOTL2 ACER2 ITGA2
FAT1 KIRREL1 LRP5 DCLK1 PECAM1 H2BC14 CDCA7L SLC1A1 EPHB2 H1-3 SUSD5 CACNA2D1 UAP1 ARMC9 SYT12 H3C7 PTX3 TWSG1 AMOTL1 TARS1 ARHGEF28 GTF2IRD1 TJP1 FBXL7 UACA
USP9X STK32B SHISA2 EPN2 GPRIN1 ANXA2 BCAR1 CLCN4 GOLGA3 ZMAT3 APOLD1 ATP8B1 USP48 SLC38A2 MLIP SERTAD4 GPX8 SPAG4 CCNB2 CFI BMAL2 CKAP4 PPP1R3B CDC20 GNA12
HOXD1 ADAMTS9 STEAP1 DPYSL2 PMEPA1 NRP2 TPST1 DLC1 N4BP3 BACE2 ARHGAP9 LYPD6 RANBP17 KSR2 ANKRD1 SEMA6D TFPI2 LMAN1 SPINK5 ILF2 MEX3D ARHGAP31 CORIN RFLNA IGF2BP3
CAV1 PARVA FLNC F11R REEP3 ITGA5 MPZL1 MYOF SCARB2 MPG FSTL1 IL33R ZNF521 FOCAD TACC1 TUBB4B DCBLD1 NID2 FNBP1L JAG2 EPRS1 SOX4 GPR161 PKM EIF2S2
ADAMTSL1 BMX MAP4 H2BC4 MCM10 SFRP1 KIF11 JAG1 DNMBP UBTD1 GNPDA1 RNF152 TUBB KHDRBS3 CENPI NRP1 ARHGAP24 MALL CTTNBP2NL ASAP2 TNPO1 CAV2 FAR2 TYMS COL8A1
RNASE1 PDIA5 RAI1 DNAJC18 EMCN ST8SIA2 UCK2 TRIP6 ARMCX1 MOCS1 SEC31A FGF16 CDK17 CLIC4 BGN RAB3B CHST1 SCRN1 GRB10 PKIG PXDC1 SEC14L1 GNG12 EXOC6 APP
FAT4 ADAM9 PLS3 DBNDD1 PTTG1 NAV1 ZFTA CASTOR2 CRIM1 PRDX4 PLOD2 PNMA2 MACF1 ADM CEP170 PXDN COL12A1 FLNA GBE1 SRRM3 TK1 PABPC4L CNTNAP3C PCDH1 KALRN
MYL6 PDLIM4 NUDCD1 SERPINE1 MORF4L2 ITPR2 SRPK1 GSTP1 ECE1 PVR SLC29A1 ACLY JAM3 SNRK MPP4 CD59 MAGED1 MT2A EIF4G1 TXNRD1 TRIO SHISA4 ZNF608 OTUD7B CBX2
H2AC11 PDCL ZNF618 MAOA PCDH12 LYPD1 PALMD ARHGAP10 EFNB2 CEP55 SAMD5 PPP2CB MYBL2 PIR PLOD1 SH3BP4 FLNB EIF4B LHX6 AXL FOXC2 SEC24A YAP1 CTSB MEDAG
CHST3 EGFL7 FAM171A2 AURKA LRCH2 H2AC4 PLK2 LGALS1 SCD SCN5A HTRA1 TSPAN6 WDFY3 WFS1 CNTNAP3 NES KIFC1 PDIA6 PAPSS2 TNFSF18 PTK2 LRRC8A EFEMP1 KRT7 PXMP2
NT5DC2 PRR11 SNX9 VCP NEDD4L MMP2 CSNK1A1 RBFOX2 ALDH1A2 TM4SF18 FLRT2 KIAA1191 NUDT4 H1-1 FERMT2 PGM2L1 FDXR CYSTM1 EXOC6B FAM107A IPO5 GPR176 SMAD1 ACVRL1 FBN2
SYNPO LRIG3 AARS1 SPOCK1 BCL10 PFKM TRIP10 PBK ADGRL2 MANSC1 JPT2 BPNT2 DOCK6 LIPG TCEAL7 CHEK1 TSPYL5 IER3 MYO6 EMC1 PDE7B ACO1 ZNF205 DYNC1H1 STC2
FILIP1L ICAM2 WSCD1 TCF7L2 HYI DYRK3 PTK7 IFI27 C8orf48 PAPSS1 FAHD1 PTPRF CDC50A CXADR RCN1 PEG10 GNA11 FAM171B DCHS1 NOVA2 TTLL10 UBFD1 NR2F2 PRKCSH HOXB7
FAM43A DNAH11 GIPC2 RPS6KA2 SULT1C4 GAS2L3 TBC1D9 GAPDH MMP16 SHMT2 COPG1 SPIRE1 CDC42BPB TM4SF1 RAB11FIP5 AFDN KPNA2 MTCL1 KIAA1549 PAICS CCNB1 NALF1 DDAH2 TMEM263 PRSS23
ABL2 AFAP1L1 PTGR1 NAV2 SRPX2 CKAP5 ARHGAP28 EPAS1 PSMD1 ADAMTS7 RHOB HTR1B LOX UNC13B THSD7A TENM3 HSPB1 CNRIP1 PDE4B FAM171A1 FGD5 ADGRL4 DOK5 EMP1 JCAD
PSMD2 RAPGEF3 SIX4 SLC7A11 LRP12 NCAPH GPT2 AJUBA COL5A2 SLC17A5 ROBO4 GALNT1 SLC35F2 IKBIP EOGT XXYLT1 TLCD3A IGFBP4 ITPRID2 PTGIS CLEC14A SPTBN1 SGIP1 LDHA EXT2
PTPN14 RAB15 EHD2 ARHGAP22 RALA RBMS2 DIXDC1 HDLBP SGCE ATP7B DOCK1 NDRG4 MEX3B DPY19L1 MCAM MARCHF3 PTTG1IP FJX1 RGS5 IGF2BP1 MARK1 MOV10L1 BCAR3 SLC35E4 SMURF2
SMAD6 RPS27L SEPTIN2 FGFR1 WWC2 NECTIN3 CALHM5 H4C15 RDX PTPRM HDGFL3 VAT1L ARF4 NFE2L1 RHBDF1 C1orf54 HECW2 SH3PXD2B HOXA10 HMMR GGH WASL COLEC12 DDX1 DOK4
COPB2 PLEKHG5 NYNRIN RSPO3 TMEM200C B4GAT1 KRT18 CNKSR3 AP1S1 NUSAP1 GOLM1 KATNAL1 BZW2 TRAM2 POPDC1 SEMA6B REXO2 GBX2 FMNL2 TEAD1 EFNA5 DEPP1 TTC23 GLCE LOXL2
SLC16A1 WWTR1 TEK LAPTM4B NPR1 ARHGAP29 DAPK3 POGLUT3 TMED7 SAE1 NIBAN2 LOC102724560 ACOT7 LIMA1 STT3A FKBP14 COL4A5 ADGRA3 PERP DKK1 TRAF7 CCNF CTNNB1 SCARA3 CALCRL
PELO MCFD2 KCNAB1 COX7A1 TPX2 ARSJ OSTC PCDH10 KIF23 PRC1 KANK1 GNAI1 CCND1 ANTXR1 TGM2 PLTP SCD5 S100A13 HYOU1 F2RL1 NEK6 YBX3 RRBP1 SEPTIN11 POGLUT2
IQCJ-SCHIP1 HOMER3 PTCHD4 EI24 HOXA11 EPHB4 CABLES1 ZC3HAV1L RASAL2 KIF4A SEC13 GDF15 KANK2 LAMB1 HSD17B2 KDR MARCKS LATS2 FKBP1A BUB1B MYO10 PLXNA2 FRMD5 DUSP4 SLC44A1
FRMD4A TRIP13 HHIP HOXA5 MAP1B SIPA1L2 GALNT18 EGLN1 ALDH7A1 JPT1 TIE1 NR2F1 MMRN2 ICA1 FAM114A1 PRICKLE1 TNFSF15 C1orf115 FNDC3B PHLDB1 PCDHAC2 EIF2B2 CFL2 SLC39A14 AK4
SHROOM2 HYAL2 TSPAN5 NOX4 JUN ZFPM2 FAM174B SWAP70 ZNF462 RAB13 DNAH8 DIAPH3 TUBB2A SND1 SHROOM4 MARCHF4 MYH10 PHLDA1 SPATA31H1 ANKRD50 MAST4 TSKU KLHL23 MICAL2 H2AC21
HSP90B1 NNMT CPXM2 TUBB6 CSRP1 ATL3 SERPINH1 BMPR1B NRIP3 EEF1A2 LMNB2 FDPS GSDME PDGFB BCHE PDE10A CPE CALU CHSY3 HOXD8 VIM PALM2AKAP2 SACK1D SSR3 KRT80
DKK3 ITGB1 TACR1 CMBL FZD4 BMPR2 SPRY4 CCDC80 GARS1 ETV5 DOCK7 HMGA2 MYO1D HES2 ANGPT2 NECTIN2 NCS1 ASCC3 EFNB3 EXOC3L1 SPNS2 AHNAK2 THBS1 HSPB8 TINAGL1
NRARP SURF4 NBEA CLTC CCL2 KDELR3 EFNA1 MAGED2 DIPK1B MYCBP2 FXR1 ATP1B1 SCHIP1 CNN3 CRK PLXNB1 MXRA7 HSPA12B NQO1 ZNF436 FADS2 NLGN4Y NFIB ANLN VEGFC
GPR37 ACACA EGFR TUBA1B TUBA1A MYL6B PDGFA PSMB5 COL4A2 UGDH CALD1 ACTG1 EHD4 LRRC17 HOXB5 PCDHGA11 TACC2 GJD3 PTMS FZD8 YIPF5 HSP90AB1 SPHK1 PROCR SHE
SEC24D MMRN1 P4HA2 PDE3A HOXC9 AKAP12 ABL1 TMEM44 P4HA3 MMP12 DYNC2I2 MTHFD1L MDK NBAS RASSF8 ACBD3 ESM1 LXN C1QTNF5 SLC9D1 CDC25C VAT1 PLA2R1 MMP14 TANC1
TMEM47 PFKP PAWR FBN1 ARPC1A PRXL2A APLN CPT1C EDN1 TSPAN12 RIN2 RBMS3 CCDC71L PRDX1 H2BC18 WNK3 ITSN1 METAP2 CD34 CLDN14 AHCY PACSIN3 ERRFI1 APBB2 THSD1
IPO11 SYNJ2 ASAP3 HSPG2 DBN1 KIF20A DSTN FOSL1 BUB1 PTPN21 TRO FLT1 LRP6 TNFAIP1 FHL2 ST6GALNAC3 CD276 CAVIN1 KIAA1549L NRAS KIT DDR2 CDC42BPA HOXD3 TBX18
SCN8A SGCB S100A9 KIF1B BMP4 IGFBP2 EML1 BIRC5 ALPK3 GPC1 VLDLR ZDHHC9 PPIC MYH9 PODXL NNAT MKI67 TBC1D16 TPI1 ITGA3 NDST1 KIF2C TP53I3 SNCAIP DIPK2B
MFAP2 SOX18 DDAH1 NHSL1 FABP5 H1-5 NF2 TNFRSF12A H2AC20 HACD3 TUBA1C PTGFRN TPM1 SPECC1L CDH5 GOT2 NR5A2 RHOJ SEPTIN10 P3H1 PLAU FBLIM1 DLL4 MYO1B FBXL2
PLAT GSN CDR2L ARMCX2 ATP9A RHOC KCTD3 PLEKHG1 MAPK12 NEDD9 CD109 SRI TJP2 VWF TFPI TFF3 PHACTR2 ADGRG6 CCT4 EPB41L5 RAI14 FSCN1 STARD13 HOXD4 FGD1
SH3D19 CTNND1 LAMC1 DPYSL3 IQGAP3 UBE2C CYFIP1 DOCK4 FKBP10 CTSL TRIM37 EXT1 TNFRSF10D SLC2A1 SASH1 SOX17 TGFBR2 TXNDC5 KRT19 DCUN1D3 INSYN2B MDM2 LGMN CNOT12 SHANK3
AGRN ECSCR KDELR2 TMEM237 DST EPB41L3 FAM124B MELK BCL6B ROMO1 NAV3 EDIL3 TAX1BP3 F2R ANGPTL4 RTL1 ALX1 VDAC1 COL1A2 ADAMTS6 DHX34 DCBLD2 KDM5B CTHRC1 PTPRB
GPRC5A HJURP TNFRSF10B PPP3CA SPC24 ZNF704 FNDC4 FRAS1 LRRC59 B4GALT2 COPA BASP1 KIF1C DPYSL4 MAFF SNX7 PDLIM5 CAMSAP2 YWHAG TRNP1 DCAF12L1 PKIA ANXA5 KIF26A CDC42EP5
TRIM16 CGNL1

Down-regulated or lower (1279):
ABAT, ABCA2, ABCA7, ABCB1, ABHD17A, ABHD3, ABTB1, ACAA1, ACAP1, ACAP3, ACCS, ACD, ACSL5, ACSS1, ACTMAP, ADA2, ADAM8, ADAMTS10, ADAMTSL4, ADAP1, ADAT2, ADCY7, ADGRB1, ADGRE2, ADGRE5,
ADHFE1, ADPGK, AGAP2, AGAP5, AGAP6, AGER, AIF1, AIFM3, AKAP13, AKAP17A, AKAP8L, AKNA, AKT2, ALDH3B1, ALDH5A1, ALG13, ALOX5, AMPD3, AMT, AMY2B, ANAPC2, ANKMY1, ANKRD13D, ANKRD23, ANKRD44,
ANKZF1, ANO8, AOAH, AP1G2, APBB1IP, APBB3, APOBEC3A_B, APOBEC3G, APOBR, APOL6, AQP9, ARAP1, ARAP2, ARGLU1, ARHGAP25, ARHGAP27, ARHGAP30, ARHGAP33, ARHGAP4, ARHGAP45, ARHGAP9, ARHGEF1, ARHGEF6, ARID3B, ARL11,
ARL4C, ARMH1, ARRB2, ARRDC1, ARRDC2, ARSA, ASAH1, ASCL2, ASGR2, ASIC3, ASPSCR1, ATF6B, ATF7IP2, ATG10, ATG16L2, ATG4D, ATP10A, ATP13A1, ATP1A3, ATP2A3, ATP6V0C, ATP8A1, ATXN2L, AUP1, AUTS2,
B2M, BANK1, BATF, BAZ2A, BCL11A, BCL11B, BCL2, BCL2L15, BCL3, BCL9L, BEST1, BICDL1, BICRA, BIN2, BLNK, BMP8A, BMP8B, BRAT1, BRD2, BRD4, BTAF1, BTG2, BTK, BTLA, BTN2A1,
BTN3A1, BTN3A2, BTN3A3, C10orf143, C11orf21, C12orf42, C16orf54, C19orf38, C1D, C1orf162, C2CD2L, C2orf68, C3orf62, C5orf58, C6orf136, C9orf72, CACNA2D2, CACNB1, CADPS, CALCOCO1, CAMK1D, CAMTA2, CAPN10, CAPN3, CARMIL2,
CARNS1, CARS2, CASP1, CASP10, CASP2, CASP8, CASS4, CATSPER2, CBFA2T2, CBFA2T3, CBX7, CCDC107, CCDC146, CCDC159, CCDC22, CCDC57, CCDC88B, CCDC88C, CCL5, CCND3, CCNL1, CCNL2, CCR1, CCR2, CCR6,
CD163, CD19, CD1C, CD1D, CD1E, CD2, CD22, CD226, CD244, CD247, CD28, CD300E, CD300LB, CD300LF, CD33, CD36, CD37, CD4, CD44, CD47, CD48, CD52, CD53, CD6, CD7,
CD74, CD79A, CD79B, CD84, CD86, CD8A, CD96, CDC25B, CDC42BPG, CDC42SE1, CDK11A, CDK11B, CDK5RAP3, CDKN2D, CEACAM4, CEBPB, CEBPD, CELF2, CELF6, CENATAC, CENPT, CERKL, CFP, CHERP, CHKB,
CIDEB, CIITA, CIMAP1B, CLASRP, CLCN6, CLCN7, CLDN15, CLEC17A, CLEC1B, CLEC2D, CLEC4E, CLEC7A, CLK3, CLN3, CLSTN1, CLSTN3, CNNM3, CNOT3, CNPPD1, CNPY3, CNTRL, COA5, COL4A3, COL9A2, COLQ,
COQ8A, COQ8B, CORO1A, CORO7-PAM16, CR1, CR2, CREBZF, CRIP3, CROCC, CRTC1, CRTC2, CSAD, CSF1R, CSF3R, CSK, CSNK1D, CST3, CSTA, CTC1, CTSH, CTSS, CTSW, CUL9, CXCL16, CXCR3,
CXCR5, CXorf38, CXorf65, CXXC1, CYB561D1, CYB561D2, CYBA, CYBB, CYBC1, CYFIP2, CYP2D7, CYSLTR1, CYTH1, CYTH4, CYTIP, D2HGDH, DCAF15, DCAF8, DDX17, DDX39B, DDX51, DEF6, DENND1C, DENND2D, DENND4B,
DFFB, DGAT1, DGKA, DGKD, DGKZ, DHX58, DIAPH1, DLEC1, DMAP1, DMTF1, DNAH1, DNAJC4, DNASE1, DND1, DNHD1, DNM2, DOCK11, DOCK2, DOCK5, DOCK8, DOK2, DOK3, DOT1L, DPEP2, DPEP3,
DPP7, DUS1L, DVL3, ECHDC2, EEIG1, EFHC2, EFHD2, EHBP1L1, EIF3CL, ELMOD3, EMB, EME2, EML2, EML3, EMP3, ENGASE, ENO3, ENTHD1, EOMES, EP400, EPHB6, ERCC5, ERMN, ERN1, ERO1B,
ERP27, EVI2B, EVL, EZH1, F5, FAM110A, FAM111A, FAM117A, FAM229A, FAM78A, FASTK, FBP1, FBRS, FBRSL1, FBXL6, FBXO41, FBXO44, FBXO9, FBXW4, FCER1A, FCER1G, FCER2, FCHO1, FCHSD1, FCMR,
FCN1, FCRL3, FCRLB, FCSK, FERMT3, FGD2, FGD3, FGL2, FGR, FHIP1B, FHIP2B, FKBP15, FLT3, FLT3LG, FMNL1, FMO5, FNBP1, FNBP4, FOLR2, FOLR3, FOXJ2, FPR2, FTH1, FUS, FXYD5,
FXYD7, FYB1, FYRD1, GAA, GAB3, GABBR1, GABPB2, GAK, GALNT12, GAPT, GAS7, GBP2, GBP4, GBP5, GCA, GCH1, GCNA, GDPD3, GFI1, GGA1, GGA3, GGT7, GHDC, GIGYF1, GIMAP1,
GIPR, GLCCI1, GLI4, GLRX, GLT1D1, GMFG, GMIP, GNA15, GNG2, GNG7, GNPTG, GOLGA7B, GOLGA8A, GOLGA8B, GOLGA8N, GOLGA8R, GPA33, GPATCH8, GPCPD1, GPR132, GPR174, GPR183, GPR35, GPR55, GPRASP1,
GPRIN3, GPS2, GPSM3, GRIPAP1, GRK2, GRK3, GSAP, GSDMB, GSDMD, GSE1, GSTK1, GUSB, GZMM, HACD4, HAVCR2, HCK, HCST, HDAC10, HEMK1, HENMT1, HERC6, HEXD, HEXIM1, HKDC1, HLA-A,
HLA-B, HLA-C, HLA-DMB, HLA-DOA, HLA-DOB, HLA-DPA1, HLA-DQA1, HLA-DRA, HLA-DRB1, HLA-DRB3, HLA-E, HLA-F, HNRNPA2B1, HNRNPA3, HNRNPD, HNRNPH1, HNRNPH3, HNRNPUL2, HPS1, HRH2, HS3ST3B1, HSD17B4, HSH2D, HSPA6, HSPBAP1,
HVCN1, ICAM3, ICOS, IDUA, IFFO1, IFI30, IFI35, IFNAR2, IGFLR1, IGSF6, IKBKB, IKZF1, IKZF2, IKZF3, IKZF4, IKZF5, IL10RA, IL11RA, IL12RB1, IL16, IL17RA, IL18, IL18BP, IL18RAP, IL21R,
IL24, IL27RA, IL2RG, IL6R, IL7R, ILF3, INPP4A, INPP5D, INTS6L, IPCEF1, IQGAP2, IQSEC1, IRAG1, IRAG2, IRAK4, IRF1, IRF3, IRF4, IRF5, IRF9, ISG20, ITGA4, ITGAL, ITGAM, ITGAX,
ITGB2, ITGB7, ITK, JAK3, JAML, JMJD7-PLA2G4B, JUND, KAT2A, KAT2B, KCNA3, KCNAB3, KCNC3, KCNE3, KCNN4, KCTD13, KDM2A, KDM5D, KDM6B, KIAA0513, KIF21B, KIR2DL3, KLF2, KLHDC4, KLHDC7B, KLHL17,
KLRB1, KLRK1, KMT2B, KMT2D, KRI1, L3MBTL1, LAG3, LAPTM5, LASP1NB, LAX1, LCN10, LCP2, LDLRAP1, LENG8, LETMD1, LFNG, LGALS12, LGALS9, LHPP, LILRA5, LILRA6, LILRB1, LILRB2, LILRB5, LIMD2,
LIME1, LLGL2, LMTK1, LONP1, LOXL3, LPAR2, LPAR5, LPCAT4, LPXN, LRCH4, LRRC25, LRRC61, LRRK2, LRRN2, LTA, LTB, LTB4R, LTB4R2, LUC7L3, LY6G5B, LY86, LY9, LYST, MADD, MAF,
MAFB, MALT1, MAN2A2, MAP2K3, MAP2K7, MAP3K14, MAP3K8, MAP4K1, MAPK8IP3, MARCHF1, MARCHF9, MARK2, MASP2, MAST3, MBD6, MBOAT1, MDC1, MDM4, MED15, MED25, MEF2D, MEFV, MEI1, METTL17, MIB2,
MICAL1, MIDN, MIF4GD, MIGA2, MKNK1, MLKL, MLLT6, MNDA, MNT, MOB3A, MOB3B, MPHOSPH8, MPPE1, MRNIP, MRPS25, MRTFA, MS4A1, MS4A14, MS4A4A, MS4A4E, MS4A6A, MS4A7, MSL2, MSL3, MSS51,
MTHFR, MX2, MYBL1, MYD88, MYLIP, MYO15B, MYO18A, MYO1F, MYO1G, MYOM1, MZF1, N4BP2L1, N4BP2L2, NAAA, NAGK, NAIP, NBEAL2, NBPF10, NBPF11, NBPF19, NCAM1, NCF1, NCF2, NCF4, NCKAP1L,
NCR3, NDOR1, NDRG2, NDUFA2, NEK8, NEURL1, NEURL4, NFATC2IP, NFE2, NFKB2, NFKBID, NHERF1, NHLRC3, NIBAN3, NKTR, NLRC3, NLRC4, NLRC5, NLRP1, NLRP3, NLRP4, NLRP6, NOD2, NOTCH2NLC, NOXA1,
NPEPL1, NPIPA2, NPIPB11, NPIPB2, NPIPB3, NPIPB4, NPIPB5, NPL, NPRL2, NR4A1, NRROS, NSUN5, NSUN6, NUP210, NXF1, OAS1, OAS2, OCEL1, OFD1, OGFR, OGT, OR52N4, ORM2, ORMDL1, OSBPL7,
OTULINL, OVGP1, P2RX5, P2RX7, P2RY10, P2RY13, P2RY8, PABIR2, PABIR3, PABPC1L, PABPN1, PACS1, PAFAH2, PAG1, PARP10, PARP15, PARP6, PARP8, PARVG, PATL2, PAX5, PAXX, PBX2, PBX4, PCDHA6,
PCED1A, PCED1B, PCIF1, PCMTD2, PCNX3, PCSK7, PDE4A, PDE6B, PDE7A, PDZD4, PEDS1, PER2, PGAP3, PHF1, PHF11, PHF12, PHF21A, PHF8, PHKA2, PHKG2, PHYKPL, PI4KA, PIGL, PIK3IP1, PIK3R5,
PIK3R6, PIKFYVE, PILRA, PIM2, PIP4K2C, PIP4P1, PITPNM1, PITPNM2, PKN1, PLA2G4B, PLA2G6, PLA2G7, PLAAT4, PLCB2, PLCG2, PLEK, PLEKHA2, PLEKHG3, PLXDC2, PLXNC1, PMP22, PNISR, PNKD, PNKP, PNN,
PNPLA2, POGZ, POLG2, POM121, POM121C, POPDC2, POU2AF1, POU2F2, POU6F1, PPAN-P2RY11, PPARD, PPARGC1B, PPDPF, PPFIBP2, PPIL2, PPM1K, PPM1M, PPM1N, PPP1R3E, PPP1R9B, PPP6R1, PRDM2, PRDM8, PRG2, PRKCB,
PRKCD, PRKCQ, PRKRIP1, PRMT7, PROSER1, PROSER3, PRPF38B, PRR12, PRR14, PRR33, PRR5, PSMB10, PSMB8, PSMB9, PSME2, PSTPIP1, PTCRA, PTGER2, PTGIR, PTK2B, PTPN18, PTPN22, PTPN23, PTPN6, PTPN7,
PTPRC, PTPRJ, PTPRU, PVRIG, PYGM, PYROXD2, R3HDM2, RAB11FIP4, RAB24, RAB27A, RAB37, RAB43, RAB4B, RABL2A, RABL2B, RAC2, RAD9A, RALGPS1, RAP1GAP2, RARA, RARG, RASA4, RASAL3, RASGRP1, RASGRP2,
RASSF1, RASSF3, RBM25, RBM33, RBM6, RCOR3, RCSD1, REC8, REEP4, REM2, RENBP, RFX1, RGS14, RGS2, RHBDF2, RHOF, RHOH, RHOT2, RIC3, RIN3, RINL, RIPK3, RIPOR1, RIPOR2, RNASE6,
RNASEH2B, RNASEL, RNASET2, RNF125, RNF126, RNF166, RNF167, RNF175, RNF213, RNF227, RNF31, RNF44, RNPC3, RNPEPL1, RORA, RPL28, RPL36A-HNRNPH2, RPS6KA1, RSKR, RSRP1, RTN1, RUBCN, RUBCNL, RUNX2, RXRB,
S100A12, S100A4, S100Z, S1PR4, SACK1H, SAFB2, SAMD3, SAMHD1, SASH3, SATB1, SAXO4, SBK1, SCAF4, SCIMP, SCML4, SCNN1D, SCO2, SDR39U1, SEC14L3, SEC31B, SEC61A2, SELL, SELPLG, SEMA4A, SEMA4D,
SEPSECS, SEPTIN1, SEPTIN6, SETD1A, SETD1B, SETD6, SETDB2, SF1, SF3A2, SFI1, SFMBT2, SFPQ, SFSWAP, SGF29, SGSH, SH2B1, SH2B2, SH2D2A, SH2D3A, SH3BP1, SH3BP2, SHFL, SIDT1, SIDT2, SIGIRR,
SIGLEC10, SIGLEC16, SIGLEC5, SIGLEC6, SIGLEC7, SIGLEC9, SIK3, SIPA1, SIRPB1, SIRT7, SKAP1, SLA2, SLAMF1, SLAMF6, SLC11A1, SLC12A9, SLC14A1, SLC15A2, SLC16A6, SLC25A28, SLC25A35, SLC25A42, SLC25A45, SLC26A6, SLC27A3,
SLC35H1, SLC36A1, SLC37A2, SLC38A1, SLC44A2, SLC46A2, SLC49A3, SLC6A20, SLC7A6OS, SLC7A8, SLC9A8, SLCO1B1, SLCO3A1, SLFN12L, SLFN13, SMAP2, SMG7, SMIM29, SNRNP70, SNRPA1, SNX10, SNX20, SORL1, SP140, SP140L,
SP2, SPATA13, SPG7, SPI1, SPNS1, SPOCK2, SPPL2B, SPSB3, SRRM2, SRSF5, SSH3, ST3GAL5, STAC3, STARD3, STAT2, STAT4, STAT5A, STAT6, STIM1, STIMATE-MUSTN1, STING1, STK10, STK11IP, STK17B, STK26,
STK38, STK4, STRADA, STX16, STXBP2, SUGP2, SULT1A1, SUSD3, SUSD6, SYK, SYMPK, SYNGAP1, SYTL1, SYTL3, SYVN1, SZT2, TACC3, TAF10, TAF15, TAF1C, TAF4, TAFAZZIN, TAPBPL, TARBP1, TBC1D10A,
TBC1D10C, TBC1D17, TBX21, TBXAS1, TCIRG1, TELO2, TENM1, TENT4A, TENT5C, TEP1, TEPSIN, TESK1, TFAP2E, TFAP4, THEMIS2, TIAL1, TIAM1, TIPE2, TIRAP, TJAP1, TLR1, TLR10, TLR2, TLR5, TLR6,
TLR8, TMC6, TMC8, TMEM116, TMEM131L, TMEM134, TMEM138, TMEM175, TMEM229B, TMEM259, TMEM268, TMEM63A, TMEM63C, TMEM71, TMEM80, TMEM86B, TMEM94, TMIGD2, TMT1A, TNFAIP2, TNFAIP8, TNFRSF13C, TNFRSF14, TNFSF12, TNFSF13B,
TNK2, TP53I13, TPCN1, TPH1, TRABD, TRAF3IP3, TRAPPC14, TRAT1, TREML2, TRERF1, TRIB2, TRIM14, TRIM22, TRIM38, TRIM41, TRIM52, TRIM56, TRIM73, TRMT2A, TRPM2, TRPV1, TRPV2, TSC22D3, TSC22D4, TSEN54,
TSLIG3C, TSPAN32, TSPYL2, TTC16, TTC22, TTC24, TTC31, TTC39C, TTLL3, TTYH2, TUBA4A, TUBGCP6, TXK, TXNIP, TYK2, TYROBP, TYSND1, U2AF1, UBA7, UBALD1, UBALD2, UBAP1L, UBASH3A, UBE2G2, UBXN11,
UCP2, ULK1, ULK3, UNC119, UNC13D, UNC93B1, UPF3A, USF2, USP20, USP25, UVSSA, VAMP1, VAMP2, VAMP4, VAV1, VAV3, VDR, VILL, VIPR1, VNN2, VPS16, VSIR, WAS, WBP2, WDFY2,
WDR37, WDR45, WDR81, WDR91, WHAMM, WIPF1, WNT10B, XAB2, XAF1, XCL2, YPEL3, ZACN, ZAP70, ZBP1, ZBTB25, ZBTB37, ZBTB48, ZBTB7A, ZBTB7B, ZC3H11A, ZC3H12B, ZFP36, ZFP36L1, ZFP36L2, ZFYVE28,
ZMAT1, ZMIZ2, ZNF212, ZNF224, ZNF276, ZNF316, ZNF335, ZNF385A, ZNF397, ZNF439, ZNF44, ZNF506, ZNF558, ZNF580, ZNF589, ZNF641, ZNF655, ZNF671, ZNF692, ZNF700, ZNF706, ZNF736, ZNF76, ZNF783, ZNF83,
ZNF831, ZNF862, ZNF865, ZRSR2
